Organism: Homo sapiens
Source: Harmonizome dataset CMAP Signatures of Differentially Expressed Genes for Small Molecules
Set type: small molecule perturbation
Association: gene-small molecule associations by differential expression of gene following small molecule perturbation
Measurement: gene expression by microarray

Increased expression (99):
- NMT2 (N-myristoyltransferase 2)
- PIP4K2B (phosphatidylinositol-5-phosphate 4-kinase type 2 beta)
- ANKRA2 (ankyrin repeat family A member 2)
- FOSL2 (FOS like 2, AP-1 transcription factor subunit)
- MXD4 (MAX dimerization protein 4)
- BTG2 (BTG anti-proliferation factor 2)
- ATF3 (activating transcription factor 3)
- LMO2 (LIM domain only 2)
- PMAIP1 (phorbol-12-myristate-13-acetate-induced protein 1)
- PAQR6 (progestin and adipoQ receptor family member 6)
- DDIT3 (DNA damage inducible transcript 3)
- EGR3 (early growth response 3)
- FAS (Fas cell surface death receptor)
- ULBP2 (UL16 binding protein 2)
- ZNF606 (zinc finger protein 606)
- FKBP10 (FKBP prolyl isomerase 10)
- MAPK13 (mitogen-activated protein kinase 13)
- ASTN2 (astrotactin 2)
- TRAPPC9 (trafficking protein particle complex subunit 9)
- TXNIP (thioredoxin interacting protein)
- JUN (Jun proto-oncogene, AP-1 transcription factor subunit)
- BTRC (beta-transducin repeat containing E3 ubiquitin protein ligase)
- LONP2 (lon peptidase 2, peroxisomal)
- FOSL1 (FOS like 1, AP-1 transcription factor subunit)
- STX5 (syntaxin 5)
- H2BC21 (H2B clustered histone 21)
- KLHL24 (kelch like family member 24)
- CDKN1A (cyclin dependent kinase inhibitor 1A)
- OASL (2'-5'-oligoadenylate synthetase like)
- INO80B (INO80 complex subunit B)
- SESN1 (sestrin 1)
- HEG1 (heart development protein with EGF like domains 1)
- PADI1 (peptidyl arginine deiminase 1)
- HSPA6 (heat shock protein family A (Hsp70) member 6)
- DNAJB1 (DnaJ heat shock protein family (Hsp40) member B1)
- LRP12 (LDL receptor related protein 12)
- FDXR (ferredoxin reductase)
- EGR1 (early growth response 1)
- FBXO31 (F-box protein 31)
- EVA1B (eva-1 homolog B)
- LPXN (leupaxin)
- RPAIN (RPA interacting protein)
- CALCOCO1 (calcium binding and coiled-coil domain 1)
- CYFIP2 (cytoplasmic FMR1 interacting protein 2)
- GADD45A (growth arrest and DNA damage inducible alpha)
- CCDC186 (coiled-coil domain containing 186)
- ZNF79 (zinc finger protein 79)
- DNAJB4 (DnaJ heat shock protein family (Hsp40) member B4)
- ZNF862 (zinc finger protein 862)
- CCNG2 (cyclin G2)
- CHAC1 (ChaC glutathione specific gamma-glutamylcyclotransferase 1)
- GADD45B (growth arrest and DNA damage inducible beta)
- TEAD3 (TEA domain transcription factor 3)
- PNRC1 (proline rich nuclear receptor coactivator 1)
- SP110 (SP110 nuclear body protein)
- NFKBIE (NFKB inhibitor epsilon)
- RPS6KA5 (ribosomal protein S6 kinase A5)
- KATNB1 (katanin regulatory subunit B1)
- AHNAK2 (AHNAK nucleoprotein 2)
- SPAG4 (sperm associated antigen 4)
- HLA-C (major histocompatibility complex, class I, C)
- ISG20 (interferon stimulated exonuclease gene 20)
- DDIT4 (DNA damage inducible transcript 4)
- MDM2 (MDM2 proto-oncogene)
- MBD1 (methyl-CpG binding domain protein 1)
- TAP1 (transporter 1, ATP binding cassette subfamily B member)
- CD44 (CD44 molecule (IN blood group))
- OPTN (optineurin)
- PPIL2 (peptidylprolyl isomerase like 2)
- TYRP1 (tyrosinase related protein 1)
- TNFRSF10C (TNF receptor superfamily member 10c)
- BBC3 (BCL2 binding component 3)
- WIPI1 (WD repeat domain, phosphoinositide interacting 1)
- ACTA2 (actin alpha 2, smooth muscle)
- PPP1R15A (protein phosphatase 1 regulatory subunit 15A)
- TP53I3 (tumor protein p53 inducible protein 3)
- BMP1 (bone morphogenetic protein 1)
- GPR87 (G protein-coupled receptor 87)
- FOXO1 (forkhead box O1)
- H3C2 (H3 clustered histone 2)
- PINK1 (PTEN induced kinase 1)
- MAP3K12 (mitogen-activated protein kinase kinase kinase 12)
- RPS3A (ribosomal protein S3A)
- BACE1 (beta-secretase 1)
- CRELD1 (CRELD disulfide isomerase 1)
- PLD3 (phospholipase D family member 3)
- COQ8A (coenzyme Q8A)
- ADM (adrenomedullin)
- GAS6 (growth arrest specific 6)
- SH3BGR (SH3 domain binding glutamate rich protein)
- GSDMB (gasdermin B)
- MAP1B (microtubule associated protein 1B)
- DNAJB9 (DnaJ heat shock protein family (Hsp40) member B9)
- FAN1 (FANCD2 and FANCI associated nuclease 1)
- POMT2 (protein O-mannosyltransferase 2)
- TP53TG1 (TP53 target 1)
- TNFRSF10B (TNF receptor superfamily member 10b)
- MR1 (major histocompatibility complex, class I-related)
- SUSD6 (sushi domain containing 6)

Decreased expression (100):
- ALDH1A3 (aldehyde dehydrogenase 1 family member A3)
- AP1S1 (adaptor related protein complex 1 subunit sigma 1)
- ARHGAP11A (Rho GTPase activating protein 11A)
- ARHGAP19 (Rho GTPase activating protein 19)
- ASPM (assembly factor for spindle microtubules)
- ATAD5 (ATPase family AAA domain containing 5)
- BAX (BCL2 associated X, apoptosis regulator)
- BRINP3 (BMP/retinoic acid inducible neural specific 3)
- BUB1B (BUB1 mitotic checkpoint serine/threonine kinase B)
- C2CD2 (C2 calcium dependent domain containing 2)
- CCNA2 (cyclin A2)
- CCNB1 (cyclin B1)
- CDC20 (cell division cycle 20)
- CDCA3 (cell division cycle associated 3)
- CDCA8 (cell division cycle associated 8)
- CENPA (centromere protein A)
- CENPE (centromere protein E)
- CENPF (centromere protein F)
- CENPI (centromere protein I)
- CHKA (choline kinase alpha)
- CHORDC1 (cysteine and histidine rich domain containing 1)
- CIRSR (corepressor of RBPJ and splicing regulator)
- CKAP2 (cytoskeleton associated protein 2)
- CLEC16A (C-type lectin domain containing 16A)
- CYP1A1 (cytochrome P450 family 1 subfamily A member 1)
- CYP27B1 (cytochrome P450 family 27 subfamily B member 1)
- DEPDC1 (DEP domain containing 1)
- DLGAP5 (DLG associated protein 5)
- E2F8 (E2F transcription factor 8)
- EPHA4 (EPH receptor A4)
- ERCC6L (ERCC excision repair 6 like DNA helicase)
- FBXO5 (F-box protein 5)
- FIRRM (FIGNL1 interacting regulator of recombination and mitosis)
- FJX1 (four-jointed box kinase 1)
- GTSE1 (G2 and S-phase expressed 1)
- H1-0 (H1.0 linker histone)
- H4C3 (H4 clustered histone 3)
- HIRA (histone cell cycle regulator)
- HJURP (Holliday junction recognition protein)
- HP1BP3 (heterochromatin protein 1 binding protein 3)
- IRF6 (interferon regulatory factor 6)
- KAT2A (lysine acetyltransferase 2A)
- KAT2B (lysine acetyltransferase 2B)
- KIF11 (kinesin family member 11)
- KIF14 (kinesin family member 14)
- KIF15 (kinesin family member 15)
- KIF18A (kinesin family member 18A)
- KIF20B (kinesin family member 20B)
- KIF23 (kinesin family member 23)
- KIFC1 (kinesin family member C1)
- KLC2 (kinesin light chain 2)
- LGR4 (leucine rich repeat containing G protein-coupled receptor 4)
- LMNB1 (lamin B1)
- LYPD3 (LY6/PLAUR domain containing 3)
- MAGEF1 (MAGE family member F1)
- MCM3AP-AS1 (MCM3AP antisense RNA 1)
- MKI67 (marker of proliferation Ki-67)
- MTA2 (metastasis associated 1 family member 2)
- NDC80 (NDC80 kinetochore complex component)
- NKRF (NFKB repressing factor)
- P2RY6 (pyrimidinergic receptor P2Y6)
- PCF11 (PCF11 cleavage and polyadenylation factor subunit)
- PLEKHA5 (pleckstrin homology domain containing A5)
- PLK1 (polo like kinase 1)
- PRPF38B (pre-mRNA processing factor 38B)
- PSRC1 (proline and serine rich coiled-coil 1)
- PTPN9 (protein tyrosine phosphatase non-receptor type 9)
- RACGAP1 (Rac GTPase activating protein 1)
- RAMP1 (receptor activity modifying protein 1)
- RESF1 (retroelement silencing factor 1)
- SHPK (sedoheptulokinase)
- SLC20A2 (solute carrier family 20 member 2)
- SLC6A14 (solute carrier family 6 member 14)
- SMNDC1 (survival motor neuron domain containing 1)
- SNX15 (sorting nexin 15)
- SP140L (SP140 like nuclear body protein)
- SPC25 (SPC25 component of NDC80 kinetochore complex)
- STRN3 (striatin 3)
- SUV39H1 (SUV39H1 histone lysine methyltransferase)
- TACC3 (transforming acidic coiled-coil containing protein 3)
- TAF1A (TATA-box binding protein associated factor, RNA polymerase I subunit A)
- TANC2 (tetratricopeptide repeat, ankyrin repeat and coiled-coil containing 2)
- TIMM50 (translocase of inner mitochondrial membrane 50)
- TMEM183A (transmembrane protein 183A)
- TMOD3 (tropomodulin 3)
- TRAF5 (TNF receptor associated factor 5)
- TROAP (trophinin associated protein)
- TRPS1 (transcriptional repressor GATA binding 1)
- TTK (TTK protein kinase)
- TULP4 (TUB like protein 4)
- UBE2C (ubiquitin conjugating enzyme E2 C)
- UBP1 (upstream binding protein 1)
- UEVLD (UEV and lactate/malate dehyrogenase domains)
- UTP18 (UTP18 small subunit processome component)
- VAV3 (vav guanine nucleotide exchange factor 3)
- ZNF165 (zinc finger protein 165)
- ZNF552 (zinc finger protein 552)
- ZNF574 (zinc finger protein 574)
- ZNF778 (zinc finger protein 778)
- ZNF787 (zinc finger protein 787)

Gene set: resveratrol-958
